CPC006 HCC515 24H-nsc 95397-10.0
Homo sapiens, Enrichr library LINCS L1000 Chem Pert

Set type: genes differentially expressed after treatment with a drug or compound
Resource: https://clue.io/

Up-regulated or higher (31):
- NFIB (nuclear factor I B)
- GP2 (glycoprotein 2)
- AMDHD2 (amidohydrolase domain containing 2)
- STK10 (serine/threonine kinase 10)
- SPATA6 (spermatogenesis associated 6)
- PMM2 (phosphomannomutase 2)
- CDHR1 (cadherin related family member 1)
- POLD4 (DNA polymerase delta 4, accessory subunit)
- FAM149B1 (family with sequence similarity 149 member B1)
- TAF6 (TATA-box binding protein associated factor 6)
- PROS1 (protein S)
- AKAP9 (A-kinase anchoring protein 9)
- ERLIN1 (ER lipid raft associated 1)
- ERGIC3 (ERGIC and golgi 3)
- RASA1 (RAS p21 protein activator 1)
- BNC2 (basonuclin zinc finger protein 2)
- B3GALT1 (beta-1,3-galactosyltransferase 1)
- ARHGAP28 (Rho GTPase activating protein 28)
- NPAS2 (neuronal PAS domain protein 2)
- EP300 (EP300 lysine acetyltransferase)
- BAG4 (BAG cochaperone 4)
- CD81 (CD81 molecule)
- AIMP2 (aminoacyl tRNA synthetase complex interacting multifunctional protein 2)
- ACTL7A (actin like 7A)
- CLN3 (CLN3 lysosomal/endosomal transmembrane protein, battenin)
- SH3BP5 (SH3 domain binding protein 5)
- CEP97 (centrosomal protein 97)
- FAM153A (family with sequence similarity 153 member A)
- SYNGR3 (synaptogyrin 3)
- ATP6V1C1 (ATPase H+ transporting V1 subunit C1)
- ANKRD12 (ankyrin repeat domain 12)

Down-regulated or lower (35):
- ADH5 (alcohol dehydrogenase 5 (class III), chi polypeptide)
- ADRA1A (adrenoceptor alpha 1A)
- AKT1 (AKT serine/threonine kinase 1)
- APC2 (APC regulator of Wnt signaling pathway 2)
- ATG9A (autophagy related 9A)
- AURKA (aurora kinase A)
- B3GNT3 (UDP-GlcNAc:betaGal beta-1,3-N-acetylglucosaminyltransferase 3)
- BIRC2 (baculoviral IAP repeat containing 2)
- CA14 (carbonic anhydrase 14)
- CALM1 (calmodulin 1)
- CD40 (CD40 molecule)
- CDC14A (cell division cycle 14A)
- CDC42 (cell division cycle 42)
- CDKN2D (cyclin dependent kinase inhibitor 2D)
- CNOT3 (CCR4-NOT transcription complex subunit 3)
- COL16A1 (collagen type XVI alpha 1 chain)
- CREB3L1 (cAMP responsive element binding protein 3 like 1)
- CRYGA (crystallin gamma A)
- CRYGB (crystallin gamma B)
- CRYGC (crystallin gamma C)
- GFAP (glial fibrillary acidic protein)
- GHR (growth hormone receptor)
- GRN (granulin precursor)
- GTF2H3 (general transcription factor IIH subunit 3)
- IDUA (alpha-L-iduronidase)
- IGFBP1 (insulin like growth factor binding protein 1)
- KAZALD1 (Kazal type serine peptidase inhibitor domain 1)
- LINC00574 (long independently transcribed non-coding RNA 574)
- NKAPD1 (NKAP domain containing 1)
- PGRMC1 (progesterone receptor membrane component 1)
- PUF60 (poly(U) binding splicing factor 60)
- RASGRF1 (Ras protein specific guanine nucleotide releasing factor 1)
- RETREG2 (reticulophagy regulator family member 2)
- SEC61A2 (SEC61 translocon subunit alpha 2)
- SNTB2 (syntrophin beta 2)
